ZNF140
Homo sapiens, CM4AI KOLF21J CRISPRi Gene Perturbation Atlas, Harmonizome

Up-regulated genes (222):
RNF133, BCO1, SLC23A1, LRRC71, OR1A1, GARIN1A, SOX18, DORIP1, CPA5, IL1R1, SSX3, SLX1B, GNRH1, FOXN4, MAEL, SGCA, SULT2A1, GPR88, EZHIP, KLHDC8B, NWD1, MAP4K2, ATP8B3, HPN, NEU4,
PHLDA2, TAF1L, TECR, C16orf90, SPON2, C3orf22, ALB, MARCOL, LIME1, NXNL1, EXOSC5, CYP26B1, ACRBP, TM4SF20, GFPT2, SEPTIN14, IL5RA, IL10RA, ISLR2, RIN1, TEX14, TMEM86A, STOML3, MYBPC3, RORC,
C10orf71, CLEC9A, MOBP, FOSB, DKK1, WFDC6, SLC4A1, PBDC1, FAM240C, CD300E, OPTC, PDCD1LG2, LYVE1, PTGFR, TRADD, CLEC3A, DPF3, CIMIP2B, MRPS25, SPDEF, MAPK1IP1L, FAM240A, RNF24, IZUMO3, CLDN14,
GLUL, UBE2L5, NLE1, SLC2A1, ADAMTSL5, OTULINL, H4C15, CAPS, RHD, C10orf67, PDSS1, C2CD4A, ANKRD55, H1-2, ANKRD40CL, RANGRF, GPRC5A, XAF1, MPG, TAS2R46, H3-5, SYT10, C13orf46, AIPL1, GHRH,
FAM216B, MYMK, OLIG1, STK4, KCNA5, NUTM2B, ROPN1B, DOK2, STKLD1, TMEM18, EPGN, AZGP1, RHCG, RPLP1, SIGLEC15, CAD, RAB4B, GOLGA6C, INSM1, APOC2, SLC27A3, KRTAP4-9, NXPH4, MAGEB3, CENPB,
C8G, ATP13A4, ZPLD1, TRIM73, TREML1, TMPPE, TAS2R4, PUS7L, LRRC24, DRD2, RNASE11, RNF113B, RPS20, EXOC3L1, LITAFD, MYEOV, ZNF251, C7orf57, CFAP410, TPK1, ARF6, LYZL1, FAM167A, DNAJC22, GFRAL,
GRAMD2A, ITGA4, LOC112267897, SLC6A13, CH25H, GPR61, SMIM20, CLRN1, SPRN, GP1BB, RNF224, SPATA31H1, TBC1D26, PLA2G2C, QTRT1, FAM228A, ZNF541, CLEC20A, CETP, KIAA1755, BMP3, GPR151, PCDHAC2, HCRT, MS4A4E,
TBC1D10C, ZP1, ZPBP2, WFDC11, ALOX12B, IMPA1, SLC10A6, PPP2CB, GFY, PSAPL1, GPR26, ANKRD20A1, CCNI2, PF4V1, MDFIC, CCL5, MICU1, GCKR, NOMO1, ERICH6B, PRR35, DSG1, TAS2R19, GPR83, CKAP2,
HAL, CALHM5, SPATA46, LRG1, RPGR, MRGPRX3, ITGB7, ZNF804B, YIPF4, KRT3, OR13J1, TCF12, GRAMD4, MAST1, OR10A4, PSMD13, MRPL42, IFNA5, CATSPER3, MEIG1, FOXD1, OR56A5
